Organism: Homo sapiens
Source: CM4AI KOLF21J CRISPRi Gene Perturbation Atlas, Harmonizome

Up-regulated genes (248):
ABHD1, ACAD11, ADAD2, ADAM2, ADORA3, AIFM3, AKAP3, ANAPC11, ANGPTL8, ANKRD31, ANKRD33, APOA1, ARHGAP30, ARHGDIB, ARPP21, ASPA, BARX1, BCL10, BEST1, BMP3, BMP8B, BRDT, BRINP3, BSX, BTBD19,
BTNL3, C13orf46, C1orf198, C22orf31, CABP7, CACNA1S, CAGE1, CAPS, CAPSL, CARNS1, CASQ2, CCDC170, CCL25, CD5, CD70, CD96, CDKL1, CEBPZOS, CELF6, CEP295NL, CFAP299, CFAP65, CHST1, CHTF8, CLIC5,
CNGB3, CNNM2, COL7A1, COMMD5, COX6A1, COX6A2, CPLX3, CPN2, CYB5D2, CYREN, CYSLTR1, DAND5, DCST1, DEDD2, DGCR6, DLX4, DNAH1, DPEP2NB, DPH5, DRD3, DSPP, DYDC1, EBLN1, ERICH3, F2RL3,
FAM107A, FAM131C, FAM163A, FBXO41, FCRLB, FGF22, FIBIN, FOXC2, FUCA1, FUT3, GNA15, GPR68, GUSB, H2BC4, H4C15, HES2, HIGD1A, HMGB4, HORMAD1, HSPB7, HTR1B, HUS1B, IL17B, IL1A, IL23A,
IL31RA, IL6, IMPG2, INSRR, ITGAM, ITGB1BP2, KCNA7, KCNJ9, KCNN4, KCNS2, KIAA1671, KLF9, KLHDC1, KPNA3, LDHC, LHX2, LMX1A, LOC124900192, LOC124902436, LOC124906010, LRRC43, LRRIQ4, LYPD5, MALSU1, MAMSTR,
MAP3K19, MESP1, MIOX, MISP3, MRPL41, MSANTD5, MTMR11, MYF5, MYH2, MYH7B, NANOS3, NEURL3, NOX3, NPM2, NSG2, NT5C1B, NT5DC4, OR2AG2, OR2B6, OR52N4, OSGIN1, OVCH2, OVOL3, OXER1, PADI1,
PCDHB12, PDZRN4, PEAR1, PLPP4, PNLDC1, PNOC, POTEF, POU3F2, PRB4, PRSS41, PTGFR, PTPN7, PVALEF, RAMACL, RAPSN, RD3, RFPL3, RGL4, RGS13, RHOV, ROPN1, RP1, RUNX3, S100B, SAA4,
SAMD11, SBSN, SCGB3A1, SCN10A, SCUBE1, SDAD1, SEC24B, SELE, SIM1, SLA, SLC10A6, SLC14A2, SLC15A5, SLC17A8, SLC22A25, SLC22A6, SLC22A7, SLC38A10, SLC46A2, SLC52A1, SLC5A7, SLC6A1, SLCO2B1, SNX31, SPDEF,
SPEF1, SPINK13, SPINK9, SPOCK2, SPRR2F, SQOR, SRRD, SRSF4, ST8SIA4, STARD10, SUSD2, SUSD6, SYNPR, SYTL5, TAMALIN, TCP11, TEKT2, TENT5C, TEX46, TFEC, TGDS, THBD, THSD1, TMEM31, TMEM86B,
TNFRSF4, TPPP2, TPRN, TRIM74, TRPV6, TSPAN1, TTC9, UNC13C, UPK1A, VAC14, VEZT, VKORC1, VPS18, ZAN, ZBTB42, ZNF365, ZNF396, ZNF541, ZNF556, ZNF618, ZNF641, ZNF786, ZNF98

Silenced gene: C13orf42
